GSE201309 4 V 0 MATRINE HUMAN
Homo sapiens, Enrichr library RummaGEO DrugPerturbations 2025

Study: GSE201309
Set type: genes differentially expressed after treatment with a drug or compound
Resource: https://rummageo.com/

Up-regulated or higher (8):
BRD2, CHAC1, DDIT3, DDIT4, H3C13, IER5L, MYO7B, NXF1

Down-regulated or lower (14):
- RSAD2 (radical S-adenosyl methionine domain containing 2)
- ADRB2 (adrenoceptor beta 2)
- TENT5A (terminal nucleotidyltransferase 5A)
- TBX3 (T-box transcription factor 3)
- HS3ST1 (heparan sulfate-glucosamine 3-sulfotransferase 1)
- CITED2 (Cbp/p300 interacting transactivator with ED-rich tail 2)
- HOXB13 (homeobox B13)
- MYC (MYC proto-oncogene, bHLH transcription factor)
- H3C13 (H3 clustered histone 13)
- IQANK1 (IQ motif and ankyrin repeat containing 1)
- TSPAN11 (tetraspanin 11)
- KLK2 (kallikrein related peptidase 2)
- DAW1 (dynein assembly factor with WD repeats 1)
- HLA-DRB4 (major histocompatibility complex, class II, DR beta 4)
